CRCGN015_MCF10A.TP53.M_24H:G17
Homo sapiens, Harmonizome dataset Carcinogenome Chemical Perturbation Carcinogenicity Signatures

sirolimus 3.33 um perturbation at 24 h in MCF10A.TP53.M (Carcinogenome)

Set type: small molecule perturbation
Association: gene-small molecule perturbation associations by differential expression of gene following small molecule perturbation
Measurement: gene expression by L1000 assay

Increased expression (62):
- ST6GALNAC2 (ST6 N-acetylgalactosaminide alpha-2,6-sialyltransferase 2)
- MAMLD1 (mastermind like domain containing 1)
- CARMIL1 (capping protein regulator and myosin 1 linker 1)
- DENND2D (DENN domain containing 2D)
- TOMM34 (translocase of outer mitochondrial membrane 34)
- TMEM50A (transmembrane protein 50A)
- STAP2 (signal transducing adaptor family member 2)
- LGMN (legumain)
- HMGA2 (high mobility group AT-hook 2)
- TIAM1 (TIAM Rac1 associated GEF 1)
- GNA15 (G protein subunit alpha 15)
- MYC (MYC proto-oncogene, bHLH transcription factor)
- SCCPDH (saccharopine dehydrogenase (putative))
- FHL2 (four and a half LIM domains 2)
- P4HA2 (prolyl 4-hydroxylase subunit alpha 2)
- TSPAN4 (tetraspanin 4)
- CXCL2 (C-X-C motif chemokine ligand 2)
- CHMP4B (charged multivesicular body protein 4B)
- TIMP2 (TIMP metallopeptidase inhibitor 2)
- TROAP (trophinin associated protein)
- DUSP6 (dual specificity phosphatase 6)
- PPP2R5E (protein phosphatase 2 regulatory subunit B'epsilon)
- IL1B (interleukin 1 beta)
- GSTZ1 (glutathione S-transferase zeta 1)
- MOK (MOK protein kinase)
- YTHDF1 (YTH N6-methyladenosine RNA binding protein F1)
- MTR (5-methyltetrahydrofolate-homocysteine methyltransferase)
- AKR7A2 (aldo-keto reductase family 7 member A2)
- LSR (lipolysis stimulated lipoprotein receptor)
- TNFRSF11A (TNF receptor superfamily member 11a)
- CAPN9 (calpain 9)
- MTA1 (metastasis associated 1)
- DUSP4 (dual specificity phosphatase 4)
- PPP2R3B (protein phosphatase 2 regulatory subunit B''beta)
- IER3 (immediate early response 3)
- ADAM28 (ADAM metallopeptidase domain 28)
- STX11 (syntaxin 11)
- SLC22A11 (solute carrier family 22 member 11)
- ITGA7 (integrin subunit alpha 7)
- EGR3 (early growth response 3)
- HSD3B2 (hydroxy-delta-5-steroid dehydrogenase, 3 beta- and steroid delta-isomerase 2)
- TTC19 (tetratricopeptide repeat domain 19)
- EGR1 (early growth response 1)
- PIGP (phosphatidylinositol glycan anchor biosynthesis class P)
- HSPB6 (heat shock protein family B (small) member 6)
- LALBA (lactalbumin alpha)
- CETN3 (centrin 3)
- TIPARP (TCDD inducible poly(ADP-ribose) polymerase)
- SMAD3 (SMAD family member 3)
- ITGB5 (integrin subunit beta 5)
- MTM1 (myotubularin 1)
- FMNL3 (formin like 3)
- CLDN16 (claudin 16)
- PLA1A (phospholipase A1 member A)
- FDFT1 (farnesyl-diphosphate farnesyltransferase 1)
- CIRBP (cold inducible RNA binding protein)
- HOXD10 (homeobox D10)
- LCMT1 (leucine carboxyl methyltransferase 1)
- RAB21 (RAB21, member RAS oncogene family)
- TJP1 (tight junction protein 1)
- CCKAR (cholecystokinin A receptor)
- IFNB1 (interferon beta 1)

Decreased expression (73):
STXBP2, CORO1A, CIAPIN1, DDIT4, HSPB1, ANKRD10, ALDOC, ISOC1, S100A4, ACAA1, INSIG1, MLLT11, GRWD1, ITGAE, FKBP14, PIH1D1, ZMYM2, MSMO1, SLC39A7, SLC25A46, OXSR1, INPP4B, CLTC, HMOX1, PIK3R3,
NGRN, PRR15L, SYNE2, NLRP2B, MKRN2, DBF4, PGAM4, NDC1, ZNF574, UBE2E1, AARS1, SS18L2, DHX29, CBR1, SELENOT, H2BC12, SESN1, HMGCS1, NFKBIB, ARFIP2, POLR2H, KCNK1, AKTIP, ARHGEF3, PGK1,
FBRS, MAIP1, PSPC1, MPC2, HOXA1, RINT1, CDC42, VMP1, YME1L1, ZNF274, INPP1, AEBP1, SNRPA1, PSRC1, PDCD10, ADGRE5, MINDY1, RGS2, B4GAT1, LOC128966597, MYZAP, CHCHD7, SEPHS2
